Organism: Homo sapiens
Source: CM4AI KOLF21J CRISPRi Gene Perturbation Atlas, Harmonizome

Up-regulated genes (410):
AADACL3, ABCC2, ABCG8, ABHD17C, ACAA1, ACOT1, ACRV1, ADAM28, ADGRG2, ADM5, ADORA2B, ADRB2, AGAP5, AHSP, AMZ2, ANKDD1A, AOX1, ARAF, ARHGAP20, ARHGAP9, ARSL, ATP13A5, B9D2, BAG2, BBS12,
BCL2L10, BGN, BNIPL, BOLL, BRAP, BYSL, C11orf91, C12orf42, C16orf54, C1orf115, C1orf198, C4orf36, C5orf34, C6orf47, C9orf43, CACNG2, CALCR, CAPN12, CASKIN2, CAV2, CBX4, CCDC121, CCDC158, CCDC63, CCDC66,
CCS, CD151, CD1D, CD44, CDC25A, CDH18, CDH24, CDHR1, CDKL4, CDKN2A, CDKN2D, CERS2, CFAP119, CFAP53, CFAP57, CFAP70, CGREF1, CHERP, CHL1, CHMP2A, CHP2, CHRNA10, CHST14, CLDN1, COA1,
COL14A1, COL15A1, COLEC11, CORO2B, CORT, CRISPLD2, CSTF2T, CYP11A1, CYP2U1, CYP46A1, CYP4F22, DCC, DGAT2, DLC1, DNAAF3, DND1, DNMBP, DPEP3, DPF1, DPH1, DRP2, DUSP2, E2F8, EEF2K, EFNA3,
EHD1, ELMO1, ELN, ENDOD1, ETNPPL, ETV2, EVI2B, EXOC3L2, FAM156A, FAM3A, FAM50B, FAM89A, FANCD2, FBLL1, FBLN7, FBXO6, FCHSD1, FHIP2B, FIBCD1, FMO1, FN3KRP, FRMD1, FRMPD2, FRRS1L, FSCN2,
FXN, GARIN1A, GCLM, GCOM1, GDF3, GDPD2, GFOD2, GGTA1, GH2, GIPR, GLIPR1L1, GLP1R, GPCPD1, GPR162, GRIN2A, GRTP1, GSTM4, GTPBP2, GTPBP4, GTSF1, H1-2, H2BC13, H3-3A, HAPLN2, HCN2,
HDAC5, HEYL, HNRNPF, HSD11B1, HSD3B7, HSPB8, HTR3E, HYAL3, HYKK, IFT70A, IGF1, IGSF11, IKZF3, IL12A, IL15RA, IL17C, IP6K3, IQUB, ITGA1, ITGA4, JAZF1, JCAD, JUN, KBTBD8, KCNE3,
KCNH6, KCNJ4, KIAA2012, KIFAP3, KLF1, KLK6, KRTCAP3, LDHD, LDLRAP1, LIN7B, LIPH, LMBRD2, LOC124904542, LRRC19, LRRC8E, LRRIQ1, LSMEM2, LY6L, LYG1, LYSMD2, LYST, MANEAL, MAPK4, MAPKBP1, MAPRE1,
MASP1, MAST3, MEI1, MELK, MEP1B, MESD, METTL1, MLKL, MLLT6, MTF2, MUC12, MX1, MYL11, MYO15A, MYO18B, MYO5B, MYOC, NAGA, NAPEPLD, NFAM1, NFIC, NFKB2, NFX1, NFYB, NGF,
NKD1, NKX3-1, NMBR, NOL4, NOL6, NOXA1, NPIPA6, NTM, NTMT2, NUTF2, NUTM2F, OGDHL, OGT, OLFM3, OR1C1, OSBPL7, P2RY11, P2RY14, PABPC5, PATL2, PCDH20, PCDHA1, PCDHB13, PDIK1L, PGGHG,
PHF1, PHF11, PHKG1, PI15, PIGT, PIK3C2G, PIM1, PIWIL4, PKD1L1, PLCD4, PLEKHG4, POC5, PORCN, PPP1R9B, PRDM12, PRM1, PROKR1, PROKR2, PRR19, PRTN3, QRFP, RAB39B, RAB9B, RAD51D, RANBP3L,
RBM7, RCAN3, RCN3, RET, REXO5, RFX8, RGPD1, RGS19, RIOX2, RIPOR1, RNASE1, RNF207, RNF31, RNFT1, RNPEPL1, RPP25L, RPS20, RRH, RSPH10B2, RTL6, SAMSN1, SATL1, SCARF1, SCRG1, SCRIB,
SCT, SCUBE3, SDS, SDSL, SEMA3B, SEMA6D, SETD5, SH3BP2, SHD, SHISA3, SIRPA, SKI, SLC16A11, SLC20A2, SLC22A3, SLC24A4, SLC25A47, SLC34A2, SLC35A2, SLC4A4, SLC5A4, SLC6A11, SLC6A3, SLC9A2, SLCO2A1,
SMC1B, SNX31, SNX33, SOX8, SP140, SPACA6, SPAG7, SPARC, SPATA16, SPATC1, SPEG, SPMIP6, SPOCD1, SPSB1, SPTLC3, ST6GALNAC6, STARD5, STAT5A, STBD1, STING1, SYCP1, TARDBP, TCEAL1, TEKT5, TEX12,
TEX261, TFAP2E, TFEB, THAP7, THRA, TIFA, TIMM23, TJP3, TLCD1, TLE2, TLR1, TMCC2, TMEM151B, TMEM278, TMEM79, TMEM81, TMIE, TMPPE, TMSB15B, TMSB15C, TNN, TOB1, TRIM69, TTC6, TTLL9,
UBAP1L, UBQLN4, ULK3, UNC13D, UQCC3, USP19, VPS9D1, VSTM1, VSTM2B, VWA2, VWC2, WDR12, WDR91, WFDC10B, WFS1, WIF1, XPO1, ZFAND2B, ZFP2, ZNF157, ZNF225, ZNF319, ZNF350, ZNF44, ZNF441,
ZNF443, ZNF446, ZNF487, ZNF497, ZNF501, ZNF530, ZNF668, ZNF829, ZP3, ZRANB1

Silenced gene: NUBP2
